Set: Sulpiride-667 uM in DMSO-Rat-Primary rat hepatocytes-0.67d
Species: Rattus norvegicus
Database: Enrichr library DrugMatrix
Set type: genes differentially expressed in rat or human cells and tissues after a compound
Resource: https://ntp.niehs.nih.gov/drugmatrix/

Up-regulated or higher (309):
Abcb11, Abcf1, Acly, Acta1, Acy1, Adh1c, Adm, Adprs, Ahcy, Akr1a1, Anpep, Anxa5, Arfrp1, Atf3, Atp5mc1, Atp5mc2, Atp5mc3, Atp5po, Atp6ap2, Atp6v0b, Atp6v1c1, Atp6v1f, Azgp1, Bola1, Bri3,
Btg2, C17h6orf62-ps1, C18h18orf32, C1h11orf58, C1qbp, Ca3, Camk1, Casp4, Cavin3, Ccdc47, Ccng1, Cd302, Cdc42, Cdv3l1, Chmp5, Ciapin1, Cisd1, Cltc, Cnppd1, Cnpy3, Comt, Cops4, Cox5a, Creg1, Crem,
Csde1, Ctdsp1, Ctsl, Cul3, Cxcl9, Cycs, Cyp2c6, Cyp2e1, Cyp3a18, Cyp3a23-3a1, Cyp51, Dazap1, Dennd5a, Depp1, Dgat2, Diaph1, Dnajb9, Dnase2b, Dnlz, Dot1l, Dsp, Dynll2, Eef2, Egln1, Eif2s1,
Eif2s2, Eif4e2, Eif5b-ps1, Emc10, Emc3, Emc6, Epcam, Erp29, Esd, Etf1, Fabp1, Fads3, Fam98a, Fbl, Fbxo6, Fbxo7, Fem1b, Fetub, Fkbp1a, Furin, G0s2, Gadd45a, Gar1, Gars1, Get4,
Glmp, Gnmt, Gpbp1, Gpnmb, Grn, Gsta2, Gtpbp2, HIAT1, Hikeshi, Hmg20b, Hnrnpf, Hp, Hrg, Hsd3b7, Hspa8, Hspb8, Hspe1, Iars1, Idi1, Ifrd2, Irak1, Itih4, Itpa, Jtb, Klf4,
Lamp1, Lamtor1, Lars1, Lcn2, Ldha, Lgals3, Litaf, Lmbrd1, Lsm14a, Lsm5, Lyar, Lyrm1, Manba, Manf, Map2k1, Mat2b, Mbd3, Mgat4b, Mgmt, Micos10, Mkln1, Mogs, Mpc1, Mrpl41, Mrto4,
Msmo1, Mtarc2, Mthfd2, Mtx2, Myh9, Naxd, Ndrg1, Ndufa5, Ndufb10, Nedd4, Ninj1, Nit1, Nop53, Npc2, Npm1, Nsun2, Ntmt1, Nufip1, Nxt1, Odc1, Optn, Orai1, Oser1, Ostf1, Otud4,
P4ha2, Pacc1, Pck1, Pdcd6, Pdia3, Pdk1, Pdrg1, Pelo, Pemt, Pgam1, Pgls, Pgp, Pi4ka, Plin3, Plk2, Plpp5, Pmm2, Pole4, Polr2g, Pon1, Ppa1, Ppm1a, Ppp1r3c, Ppp2ca, Ppp2r1b,
Ppp4r1, Psma1, Psma2, Psma5, Psma6, Psmb3, Psmb7, Psmc1, Psmc4, Psmd13, Psmd2, Psmd5, Psmg1, Puf60, Rab11a, Rab24, Rab5if, Rack1, Rad23b, Rbm10, RGD1561181, RGD1563521, RGD1565157, Rheb, Rnasek,
Rnf128, Rnf217, Rnh1, Rnps1, Rpl10, Rpl10a, Rpl12, Rpl23, Rpl39, Rpl6, Rpp14, Rps15, Rps17, Rps3a, Rpsa, Rsad2, Sars1, Sc5d, Scamp4, Sdcbp, Sdhb, Sec11c, Serp1, Serpina3c, Serpina3m,
Serpina3n, Serpind1, Sertad1, Shmt2, Skap2, Slc12a2, Slc16a3, Slc17a5, Slc22a1, Slc25a33, Slc35f5, Slc3a2, Smim14, Smox, Snx3, Snx5, Spcs3, Spp2, Srp72, Srsf11, Ssx2ip, Stbd1, Stk10, Stx4, Sult1e1,
Swi5, Tatdn2, Tecpr1, Timm10, Timm13, Tmed7, Tmed9, Tmem134, Tmem256, Tmem50a, Tnfrsf12a, Tollip, Tpp1, Tprg1l, Tpt1, Trnt1, Tsen15, Tubb4b, Txndc12, Uap1l1, Ubl4a, Ufsp2, Ugp2, Use1, Usp18,
Usp5, Vegfa, Vps36, Vtn, Wdr83os, Wtap, Xylb, Ybx3, Zfp36l2

Down-regulated or lower (291):
Abcb6, Abi1, Acadl, Acta2, Adi1, Adora3, Adtrp, Agrn, Akr1c14, Akr7a3, Akt1, Alb, Alcam, Aldh3a2, Amfr, Anp32a, Apcs, Apoa2, Apoc1, Arf4, Arl6ip5, Armc10, Atp5f1a, Atp5f1c, Atp5mf,
Baat, Babam2, Bag3, Bcap31, Btf3, C2, C3, C9, Canx, Carhsp1, Cbr4, Ccl2, Ccl6, Ccni, Cct2, Ccz1, Cd1d1, Cd276, Cd63, Cd74, Cdc50a, Cdh1, Cfap20, Cfl1, Chordc1,
Churc1, Cideb, Clu, Cnn2, Cnn3, Cnp, Coa5, Cops9, Copz1, Cp, Cpne3, Cr1l, Creld2, Ctnnal1, Cxcl1, Cxcl11, Cxcl16, Cyb5a, Cyp2c22, Ddx21, Ddx50, Decr1, Dhrs1, Dio3, Dnpep,
Dync1i2, Dync1li2, Ebpl, Echdc1, Ei24, Eif3h, Enpp3, Ephx1, F5, Fabp7, Fam107b, Fcgrt, Flna, Fmo5, Fth1, Fundc1, Gbe1, Gc, Gda, Glod4, Glod5, Glyatl2, Gnb1, Gnpnat1, Gpx2,
Gstm1, Gsta3, Gstp1, Gypc, Hadh, Havcr1, Hmga2, Hmgn1, Hmgn3, Hnrnpa1, Hnrnpk, Hnrnpm, Hp1bp3, Hsbp1, Hsd17b6, HSD3B, Hspa5, Ibsp, Ilk, Inhbe, Irf1, Itm2c, Kcna2, Klf6, Pnp, Lage3,
Lamp2, Larp7, Ldhal1, Lman1, LOC100910973, LOC120101643, LOC120102456, LOC685548, Lypla2, Lyplal1, Mal2, Map2k5, Mfge8, Mgat1, Mgst1, Mmp2, Mrpl16, Mrpl18, Mrpl28, Mrpl32, Mrpl45, Mrps30, Mrps31, Mrps35, Mrps5,
Myadm, Nap1l4, Ndufa3, Ndufb7, Ndufs2, Nfe2l2, Nipsnap1, Nipsnap3a, Nlgn2, Nme2, Nnt, Nptxr, Nqo1, Nr1h3, Nrep, Nudt21, Orm1, Osgin1, P4hb, Pabir1, Paics, Palm2akap2, Parp16, Pawr, Pcbp1,
Pcbp4, Pdlim1, Pecr, Perp, Pgap6, Pgrmc1, Phlda3, Pkp2, Plaat3, Plbd2, Pmpca, Pmvk, Pnrc1, Ppfibp1, Ppp2cb, Prdx1, Prelid1, Prps1, Prr13, Psma4, Psmb10, Psmb2, Psmb4, Psmb9, Psmd6,
Psme1, Psme2, Ptgr1, Pttg1ip, Rarres2, Rbm3, Rela, RGD1564906, Rhoc, Rhog, Rnf5, Rnls, Rpl21, Rpl29, Rpl32, Rpl35a, Rps11, Rps19, Rps20, Rps5, Rps7-ps20, Rps8, Rraga, Rras, RT1-Da,
Rtl8a, S100a16, Sdf2l1, Selenbp1, Selenoh, Serpinb9, Sert1, Slc22a18, Slc31a2, Slc39a4, Slc40a1, Slc4a4, Smad5, Snw1, Sod2, Sorbs2, Sox4, Sqor, Stat3, Stmn1, Suclg1, Sult1a1, Sumo3, Tacr1, Tagln,
Tagln2, Tbca, Tcp1, Tdrd7, Tes, Tgif1, Tgoln2, Tm4sf4, Tmed10, Tmem205, Tmem223, Trak2, Trap1, Tsc22d1, Tsen34, Tspan3, Tspan31, Txn1, Tyrobp, Uba3, Ube2j2, Ube2z, Ubl3, Ubqln1, Ugdh,
UGT1A6, Ugt2b15, Uqcrc2, Uqcrh, Urah, Vamp5, Vdac3, Vkorc1, Vps29, Vps51, Washc3, Wfdc2, Wsb2, Zfand6, Zfp36l1
